# Mouse hippocampus 3 months vs 16 months GDS2654 aging:65

Organism: Mus musculus
Source: Enrichr library Aging Perturbations from GEO
Set type: genes differentially expressed between older and younger samples
Resource: http://www.ncbi.nlm.nih.gov/geo/

Up-regulated or higher (246):
Aco2, Acot13, Acrbp, Actb, Actg1, Ammecr1l, Ankrd33b, Apoe, Aqp4, Arglu1, Arpc2, Atp1b3, Atp5c1-ps, B2m, Basp1, Bmi1, C1qa, C4a, Ca2, Cacnb3, Cacng2, Calm1, Calm2, Cd74, Celf4,
Cfap68, Cirbp, Ckb, Clk1, Cltc, Clu, Cntn1, Cops9, Cox6a1, Cox6c, Cpe, Csnk1e, Cst3, Ctbp1, Ctdsp2, Ctnnd2, Ctss, Cxcl14, Dbp, Dio2, Dlg4, Drap1, Dynlt1a, Eef1a1, Eef1d,
Egr1, Elovl1, Eno1b, Eny2, Erdr1x, Ewsr1, Fbxw7, Fosb, Fth1, Ftl1-ps2, Gfap, Git1, Gja1, Glul, Gm10709, Gm11353, Gm15772, GM19558, Gm4354, Gm6570, Gnai2, Golga7, Gpam, Gpd2, Gpi1,
Gpm6b, Gpr37l1, H2-D1, H2-K1, H2-Q7, Hbb-b1, Hipk2, Hk1, Hpcal1, Igf1r, Igfbp6, Iglv1, Inppl1, Jph3, Kcna1, Kcnb1, Kcnj4, Kcnma1, Kif5b, Klf13, Laptm4a, Ldb1, Lmo4, LOC674800, Luc7l2,
Map7d1, Mapt, Mark2, Med27, Mef2c, Mef2d, Meg3, Mela, Mobp, Mpp7, Mrm3, Mtf1, Mtpn, Mtss2, Mxd4, Mxi1, Ndrg2, Ndufa5, Ndufb9, Nfic, Nfix, Ngef, Nop53, Npm1, Nptn,
Nr4a2, Sf1, Nrgn, Nrip1, Nrsn1, Nucleolin, Palm, Pax6, Pcbp2, Pcdha12, Pcp4, Pcsk2, Penk, Pfdn2, Phxr5, Pisd, Pld3, Plk3, Plpp3, Pltp, Ppia, Prdx6, Mbp, Prnp, Psmb10,
Ptpn1, Ptprn, Pura, Qki, Rab2a, Rab6a, Rack1, Ranbp1, Rbm3, Rbm39, Ro60, Rpl10, Rpl12-ps1, Rpl13, Rpl18, Rpl19, Rpl22l1, Rpl23a, Rpl27a, Rpl27a-ps4, Rpl28, Rpl3, Rpl34, Rpl36, Rpl37,
Rpl37a, Rpl41, Rpl5, Rpl6, Rpl7, Rpl7a, Rpl8, Rplp0, Rplp1, Rps10, Rps11, Rps15a, Rps16-ps2, Rps17, Rps18-ps6, Rps19, Rps2, Rps23, Rps24, Rps26, Rps27a, Rps27rt, Rps28, Rps3, Rps3a1,
Rps4x, Rps5, Rps6, Rps7, Rrp1, Rsrp1, S100b, Sap30l, Satb1, Sec11c, Sec14l2, Septin4, Septin5, Sfxn1, Slc25a45, Smarcc1, Sncb, Snhg11, Sox2, Sparcl1, Stmn1, Stmn4, Stom, Stxbp1, Syp,
Tbr1, Tenm2, Tff1, Tia1, Tle5, Tmem119, Tmem250, Tnk2, Tpt1, Tspan7, Ubb, Uqcr10, Uqcrc2, Uqcrh, Use1, Vti1b, Wdr13, Zfp148, Zfp94, Zic1, Zmiz2

Down-regulated or lower (354):
2900097C17RIK, Aamp, Aatk, Acot7, Actr2, Actr3, Acyp1, Adgrl1, Adprh, Akap8l, Ankrd46, Ap1s1, Apbb1, Aplp2, App, Arf1, Arhgef25, Arl2bp, Arl6ip1, Armcx2, Arpc4, Arxes2, Astn1, Atox1, Atp13a2,
Atp2a2, Atp5mj, Atp6v0b, Atp6v0c, Atp6v0e2, Atp6v1b2, Atp6v1e1, Atp9a, Atxn10, Atxn7l3b, Azin1, Banf1, BC031181, BC094435, Bcat1, Bok, Brk1, Btbd3, Hpca, Cadm1, Calb1, Calm3, Camk2b, Capzb, Cct7,
Cdc37, Cdipt, Cfl1, Chchd10, Chordc1, Chpf, Cisd1, Clptm1, Cmip, Cnih2, Cnpy2, Coa3, Cog6, Commd4, Copa, Cox7a2, Cox7c, Cplx1, Cpne6, Crmp1, Crym, Csde1, Csnk1g2, Cstpp1, Ctnnb1,
Cttn, Cx3cl1, D430019H16Rik, Dad1, Dalrd3, Dctn1, Dctn3, Ddx5, Dmtn, Dnaja1, Dnm1, Dock9, Dr1, Dstn, Dynll1, Eef1a2, Eif1b, Eif3c, Elob, Emc10, Eno2, Enpp2, Epha7, Etv1, Fabp5,
Fkbp1a, G3bp2, Gaa, Gabarapl1, Gabbr1, Gabra2, Gabrb1, Gabrb3, Gabrg2, Gad1, Gdi1, Ghitm, Glrb, Gm10221, Gm10845, Gm3724, Gnai1, Gnb2, Gorasp2, Gps1, Grina, H1f0, H3f3b, Hacd3, Hcfc1r1,
Hdgf, Higd2a, Hikeshi, Hint1, Hmgcs1, Hmgn1, Hnrnph1, Hsbp1, Hsp90aa1, Hsp90ab1, Hsp90b1, Hspa5, Hspd1, Hsph1, Htra1, Icam5, Igf2, Igsf8, Ilkap, Itm2c, Jkamp, Josd2, Kif5c, Kifap3, Kpna3,
Lamtor1, Laptm4b, Lats2, Ldha, Lmo7, Lrrn1, Ly6e, Ly6h, Fez1, Maged1, Map1lc3b, Mapk1, Mapk10, Marcksl1, Mast3, Mdh2, Mlf2, Mllt11, Morf4l2, Pfn2, Mrps14, Mt1, Mt3, Mtch1, Myadm,
Myl12a, Myl12b, Nap1l2, Napa, Ncdn, Nckap1, Ncor2, Ndfip1, Ndn, Ndrg4, Ndufa7, Ndufa9, Ndufab1, Ndufb2, Ndufb5, Ndufb6, Ndufc1, Ndufs1, Ndufs3, Ndufv1, Ndufv3, Nefl, Nisch, Nnat, Nop10,
Npdc1, Npepps, Nptx1, Nrcam, Nsf, Nsmf, Nudt3, Nutf2, Ociad1, Olfm1, Papss1, Pcdhga10, Pdha1, Pdhb, Pdia6, Pebp1, Pex6, Pfkl, Pgam1, Pgk1, Pip5k1b, Pkm, Plk2, Plp1, Ccn3,
Polr2f, Polr2g, Ppp2r1a, Ppp2r2b, Ppp3r1, Prdx2, Prdx5, Prkar1a, Prkar1b, Prkcb, Prkcg, Psd, Psmb3, Psmb6, Psmd3, Ptk2b, Ptma, Ptov1, Ptprs, Rab5if, Rabac1, Rabgap1l, Rac1, Ran, Rangap1,
Rap1gap, Rap1gds1, Rasgrp1, Reep5, Rere, Retreg2, Rgs14, Rhob, Cck, Rnasek, Rnf14, Rnf167, Rnf181, Rnf208, Rnps1, Rogdi, Rprd1a, Rtn1, Rtn3, Sar1a, Schip1, Sdhc, Sdhd, Selenot, Sem1,
Serpina3n, Serpini1, Sfr1, Skp1, Slc22a17, Slc32a1, Slc6a1, Smarca4, Smim14, Smim48, Smpd1, Snap25, Snap47, Snca, Snx3, Spock1, Sptbn2, Sqle, Srrt, Srsf2, Ssr3, Sst, Stmn2, Stmn3, Sult4a1,
Sumo1, Syn2, Taf10, Thra, Timm13, Tmem223, Tmem50b, Tmem9b, Tmsb4x, Trim28, Trim37, Tro, Trpc4ap, Tsc22d1, Tspyl4, Ttr, Tuba1a, Tuba1b, Tuba1c, Tuba4a, Tubb2a, Tubb3, Tubb4a, Tubb5, Txn1,
U2af2, Uba2, Uba1, Ubc, Ube2b, Ubr4, Uchl1, Unc50, Uqcc1, Uqcrc1, Uqcrq, Usp22, Vps28, Vsnl1, Wbp11, Wbp2, Wdr1, Wfs1, Xlr3b, Ypel3, Ywhab, Ywhag, Ywhaz, Zfand5, Zfand6, Zfp706,
Zfr, Zranb2, Zwint

Study: GDS2654
